Organism: Homo sapiens
Source: Enrichr library HDSigDB Human 2021
Set type: gene signatures collected for Huntington's disease research
Resource: https://www.hdinhd.org/

Genes (13):
- CD69 (CD69 molecule)
- CFAP58 (cilia and flagella associated protein 58)
- CARTPT (CART prepropeptide)
- PODNL1 (podocan like 1)
- FOXP2 (forkhead box P2)
- DGKK (diacylglycerol kinase kappa)
- GABRE (gamma-aminobutyric acid type A receptor subunit epsilon)
- FEZF1 (FEZ family zinc finger 1)
- BARHL2 (BarH like homeobox 2)
- CITED1 (Cbp/p300 interacting transactivator with ED-rich tail 1)
- NGB (neuroglobin)
- OTP (orthopedia homeobox)
- TTR (transthyretin)

Gene list: Markers Of Cortico-Medial Group In Amygdala PMID22996553
Study: PMID:22996553
